Gene list: Determine Stat5 Stat5Diec Performed GSE112607 2
Species: Mus musculus
Database: Enrichr library RNAseq Automatic GEO Signatures Mouse
Study: GSE112607
Set type: genes differentially expressed between conditions of a GEO RNA-seq study

Up-regulated or higher (250):
Nox1, Slc35g1, Tle4, Lrrk2, Cd14, Foxq1, Slpi, Tmem236, Slc6a14, Arl6ip6, Tmed7, Ly6a, Marcksl1, Cyp2d10, Emilin2, H2-Eb1, Tap1, Scamp1, Cyth4, Adgrf1, Casp14, Abcc4, Gcnt1, Gna14, H2-Q5,
Pla2g4f, Atp2b4, Lgr4, Reps2, Reg3b, Tent5c, Prkch, Rnf145, C1ra, Eno3, H2-DMb1, Vwa5a, Jak3, Spp1, Cav2, Csf1r, Clca4b, Lyz2, Plek, Lypd8l, Zdhhc2, Steap4, Lrg1, Ctns, H2-Aa,
Tgtp1, Pof1b, Ammecr1, BC025446, Gata3, Lrrc19, Hipk3, B3gnt7, Tnfrsf8, Mid2, Tbc1d2b, Nxpe4, Bmf, Adamts15, H2-T13, Slc40a1, Slc35a3, Insl5, Abca3, Ncoa1, Zdhhc15, Kcnj2, Neu3, Hoxd13, Il13ra1,
Gpc4, St6gal1, Atp8a1, Fcgr2b, Man1a2, Adh1, Fam8a1, Hmcn1, Stat1, BC030870, Nlrc5, Cbr2, Tlr13, Bmp2, Hdac9, Trpv3, Slc25a36, Acod1, Cxcl2, Gbp7, Lpcat1, Hdac1, Abca13, Lbp, Anxa6,
Cd74, Tgtp2, Slc28a3, Cfap69, Tnfsf10, Pde7a, Col8a1, H2-Q7, H2-Q4, H2-DMa, Nat8f4, Cdc20b, Aldh1l1, Cybb, Ffar4, Prdx6, Tap2, Rbm8a2, Serpinb9, H2-Ab1, Casp7, Itih5, Adgre5, Akt3, B3gnt5,
Ptk6, Slc5a3, Lcn2, Cmah, Zc3h12a, 1700025G04Rik, Cggbp1, Plet1, Cebpd, Atp13a3, GM20388, B3galt5, Sp140, Zfp800, Irgm2, Nlrp3, Ephb6, Ace, Pla2g7, Tmem229b, Hoxd10, Timp4, Smad4, Elac1, Rdx,
Erap1, Ggh, Atp7a, Tmprss2, Stat3, Rps2-ps10, Adamts5, Hif1a, Muc1, Trpv6, Plagl2, Pyy, Upp1, Tac1, Met, Gal3st2c, Pla2g5, Gal3st2, Atp12a, Syne4, Fcer1g, Steap2, Ms4a7, Serpinb2, Col1a2,
Cd200r2, AI854703, Mpeg1, Pxdn, Psmb9, Per1, Ly6g, Per3, Srgn, Rybp, H2-T10, Frrs1, Slc5a9, C2, Ciita, Ly75, Clec4e, Clic6, H2-Q6, Hp, Pkhd1, Med12l, Tm9sf2, Iigp1, Prkacb,
Cpq, Camsap2, Casp12, Igtp, St6galnac4, Il10ra, Iigp1c, Stom, Ms4a12, Tmem64, Adgrg6, Spink1, Mmp9, Lilrb4a, Naaladl2, Hoxd11, Arap2, Gcg, Lrba, B3galt2, Tax1bp1, Cnbd2, Sting1, Tmem50b, Reg3g,
Slc36a1, Hif3a, Elovl7, Nos2, Lama4, Hspa12a, Lyn, Tnfrsf1b, Gm2427, Rbms1, Ccdc88b, Sav1, Slc5a8, Emp3, Golm2, Gbp2, Klra3, Psmb8, Gm2a, Sval1, Cfh, Rabgap1l, Dmbt1, Cd37, Avl9

Down-regulated or lower (250):
Mlxipl, Gm21983, Arhgdig, Spag5, Amt, Rgs13, Pou2f3, Rpl37rt, Nop56, Hmg20b, Ndufa3, Camk1d, Agpat2, Gm10108, Apol9b, Kcnc3, Dgki, Prkcg, Fth1, Glrx5, Guca2b, Gm14226, Hacd1, Rpl30-ps9, Chat,
Tuba1a, Igsf9, Fndc10, Igf2r, mt-Co2, Fhl2, Thoc7, Tnfrsf12a, Palmd, Prlr, Oas1c, Ap2m1-ps, Tk1, Ybx3, Ppp2r3a, Pik3r5, Apoo-ps, Cracr2a, Smyd1, Naaladl1, Siglecf, Bmx, H2ac23, Matk, Mx1,
Gapdh, Clps, Vsig2, Carmil3, Hagh, Fam221a, Sdhaf1, Cyp2s1, Tma7, Bola3, Rpl41, Gnai1, Gm15365, Tspan6, Sephs2, Ntn4, Tmsb10, Ifi27l2b, Hdac1-ps, Ndufv3, Slc29a4, Trpm5, Clca1, Cd209c, Crisp3,
Polr2f, Baiap2, Fabp2, Gm12481, AI464131, Higd1a, Fkbp11, Ifit3, Fez2, Rps2, H2-T23, Dnajc4, Mptx1, Cgref1, Samd14, Scgb2b15, Uqcrh, Mamdc4, Trex1, Me1, Hoxb5, Tex9, Gm42421, Chtf18, Retnlb,
RP23-313J14.7, AY358078, RP24-445L16.4, Gm9299, Spta1, Itln1, Ccdc9b, Hspe1, Limch1, Mx2, Alox5, Pla2g12a, Dclk1, Anapc13, S100a13, Pacsin3, Pde2a, Itprid1, Dnah8, Gm8719, Guca2a, Tmem44, Fam162a, Hsd3b2, Ptgs1,
Acsf2, Cyb5rl, Gsdmcl2, Spsb3, Avil, Ccnb1, Tbl3, Bdnf, Cib3, Clec2e, Bst2, Gm42814, Slc17a2, Bet1l, Ntmt1, Esam, Otc, Aldh1l2, Gsdmc4, Clca2, Sh2d7, Rpl34, Pla2g4c, Rpl35a, Lama5,
St18, Gm14584, Slco4a1, Ifi27l2a, Oas1g, Cdca8, Sh2d6, Aqp1, Plcb2, Cks2, Bicdl1, Bag1, Irf7, Etv4, Col15a1, Gsdmc3, Spib, Sass6, Fahd1, Dpep1, Adcy5, Spink4, Anxa13, Pcdh17, Cyp2d26,
Epha7, Ing2, Oas1b, Slc15a2, Odc1, Mid1-ps1, Proc, Sirt3, Gm7809, Rpl39, Cenpw, Agrn, Csta2, Uqcr11, Apol9a, Dffb, Trim38, Cox7a1, H2-T3, Scara5, Rnps1, Cda, Mrto4, Ccdc61, Mrpl30,
Slc22a1, Rps11, Dnase1l2, Gsdmcl-ps, Txnrd3, Mterf1b, Ndufa1, Greb1, Dab1, Gm5466, Mcm10, Slc25a48, Smoc1, Gm20605, Polr2l, Hcn2, Gsdmc2, Fxyd6, Oas1a, Hck, St3gal3, Tmem35a, 1810009A15Rik, Tgfbi, Pnliprp2,
Oas2, Prss23, Sptb, Timeless, Gm7162, Ang4, Isg15, Pygl, Srl, Tmem182, Gsdmc, Slc16a11, Ndufab1, Capn9, Doc2a, Itpr2, Nr4a2, G430049J08Rik, Sycn, Lrat, Il17rb, Cops9, Paqr4, Cdk6, Chrm3
